# FLT1.FLT4.KDR.MET LJP002 HS578T 24H:BRD-K03449891-001-03-7:10

Organism: Homo sapiens
Source: KEA3, L1000FWD kinase drug targets library
Content: genes that change under drugs that target the kinase (L1000)

Genes (446):
ABCG2, ACD, ACTC1, ADAMTS1, ADAMTSL3, ADD3, ADH1B, AHNAK2, AKAP7, AKAP8L, AKR1B10, ALDH1A1, ALDH1A3, ANGPTL4, AP1S2, APEX1, APOD, AR, AREG, ARHGEF9, ARL4A, ARMCX1, ARMCX3, ASCC3, ASS1,
ATG3, ATP5F1E, ATP6V0E1, AUH, AZGP1, BAD, BCAM, BCL2L2, BDH2, BHMT, BMP4, BOP1, C1S, C3, CA12, CALD1, CALM1, CALML5, CARMIL1, CAV1, CAV2, CCDC51, CCDC69, CCL4, CCN3,
CCNB2, CCND1, CCND2, CD151, CD200, CD24, CD44, CD47, CD52, CD55, CD58, CD74, CD9, CDC20, CDC45, CDH1, CDKN1B, CEMIP, CFH, CFLAR, CHMP2B, CIAPIN1, CISD1, CLDN8, CLEC2B,
CLIC4, CLU, COL1A2, COL3A1, COL6A1, COPS7A, COX17, CPA3, CPVL, CRIM1, CRIP1, CRIP2, CST6, CTDSPL, CTSK, CXCL12, CXCL8, CYB5A, DACH1, DAPK1, DCBLD2, DCK, DCX, DDIT3, DDX3Y,
DEGS1, DIRAS3, DLX2, DOCK10, DPH2, DRAM1, DSE, DUSP1, DUSP22, DUSP6, DUSP9, DYRK3, EBP, EDF1, EDNRA, EGR3, EHD1, EIF1AY, EIF2D, EMP1, ENDOD1, ENO1, EPAS1, EPB41L1, ERBB2,
EREG, ESR1, ETS2, ETV1, EVI2A, EVL, F2RL1, FADS1, FAIM, FBLN1, FBLN2, FCER1A, FCGBP, FCGRT, FGFR3, FHL1, FKBP14, FN1, FNDC3B, FOXC1, FOXF2, FOXN3, FOXO4, FPGS, FZD2,
GABRE, GABRP, GALC, GALNT10, GALNT14, GALNT7, GAS1, GAS6, GATA2, GATA6, GDF15, GLIPR1, GLS, GLUL, GMPR2, GNAL, GNG11, GNPDA1, GPSM2, GPX1, GPX3, GRB14, GREM1, GRIA2, GSN,
GSTA1, GSTM3, H1-0, HAUS4, HGF, HLA-B, HLA-DMB, HLA-DPA1, HLA-DRA, HLA-E, HLA-F, HLA-G, HMG20B, HMGN5, HMOX1, HOXC10, HPGD, HSPA1A, HSPB8, HTR2B, IDI1, IFFO1, IFI16, IFI6, IGFBP5,
IGHM, INSIG1, IQSEC1, IRS2, JADE2, JPT1, KAZN, KCNAB2, KIAA0232, KIF14, KLF10, KLF2, KLF6, KLK5, KLK7, KRT17, KRT7, LAPTM5, LGR5, LIMS1, LOX, LRIG1, LRP1, LRRFIP1, LST1,
LTBP2, LYN, MAFB, MAGEA3, MALL, MAN1A1, MAN2A1, MAP1B, MAP2K3, MARCKSL1, MDFIC, MEF2A, MFGE8, MIA, MICAL2, MICU1, MLPH, MME, MMP11, MMP7, MN1, MNAT1, MOXD1, MRPL34, MSRA,
MTCL1, MUC4, MUC5B, MYCBP, MYO1B, N4BP2L2, NAV3, NCALD, NDUFC2, NEAT1, NEU1, NFIB, NPC2, NPRL2, NQO2, NR1D2, NR2F2, NSDHL, NSG1, NUSAP1, NUTF2, OBSL1, OLFM1, ORAI3, OSBPL8,
PACSIN3, PAN2, PCK2, PDCD4, PDGFA, PDLIM5, PDZD2, PEG10, PHACTR1, PHB2, PHLDA2, PHYH, PIM1, PIP, PKM, PLAAT1, PLAGL1, PLEKHJ1, PLK1, PLN, PLOD2, PLSCR4, PNP, PODXL, POLR2I,
POSTN, PPBP, PPM1H, PRF1, PRKAR2B, PRKD3, PRODH, PROM1, PRSS3, PSENEN, PSMB8, PTGDS, PTGER4, PTHLH, PTK2, PTN, PTPN13, PTPRO, PTPRZ1, PUF60, QDPR, RAB15, RAB31, RAD51C, RAP2A,
RARRES2, RASGRP1, RASGRP2, RBM6, RBMS1, RBPMS, RCAN1, RGS1, RGS2, RIOK3, RIOX2, RNASE6, RPIA, RTN2, S100A10, S100A12, S100A2, S100A8, SCD, SCG5, SCRIB, SCUBE2, SEC14L1, SELENBP1, SELENOT,
SELL, SEPHS1, SEPTIN10, SERPINB5, SERPINB6, SERPINE1, SERPINF1, SESN1, SFTPB, SGK1, SHMT1, SIAH2, SIK3, SKP1, SLC1A1, SLC20A1, SLC23A2, SLC26A3, SLC27A3, SLC2A3, SLC75A1, SLC7A7, SMAD3, SMARCA1, SNX10,
SORL1, SOX11, SOX4, SOX9, SPARCL1, SPINK4, SPINT2, SPON2, SPRY1, SPRY2, SRI, SSPN, ST13, STC1, STIP1, STX1A, STX3, STX7, STXBP2, SV2B, SWAP70, SYNGR1, TBCB, TCEAL9, TCTN1,
TENT5A, TFF1, TFF3, TFRC, TGFB1I1, TLCD3A, TLE1, TLE2, TM4SF1, TMBIM6, TMEM131L, TMEM158, TMEM45A, TMEM47, TMEM97, TMT1A, TMX4, TNFAIP3, TNFRSF12A, TOX3, TPD52L1, TPM1, TRIB2, TRIM29, TRIP12,
TSC22D2, TSC22D3, TSPAN5, TUBB2A, TUFT1, VAMP1, VAMP3, VAMP8, VCAN, VDAC1, VGLL4, VLDLR, VPS28, WDR1, WIPI1, WT1, YWHAB, ZBTB35, ZNF185, ZNF562, ZSCAN18
